Gene set: 6hr sulfasalazine
Species: Rattus norvegicus
Database: Enrichr library TG GATES 2020
Set type: genes differentially expressed in rat or human cells and tissues after a compound
Resource: https://toxico.nibiohn.go.jp/english/

Genes (67):
Acot12 Akr1b15 Akr1c3l1 Alas1 ALDR5 Atosa Atxn7l1 C5h1orf210 Ccdc77 Ccnd1 Cdc37l1 Crebrf Cxcl10 Cyp4a3 Edem1 Egr1 Eml2 Etfbkmt Fabp4 Fgf21 Foxa3 G0s2 Gfra1 Gmcl1 Hs2st1
Icam1 Id2 Ilf3 Ivns1abp Klf2 Mid1ip1 Midn Mysm1 Pdk4 Pik3r1 Pla2g12a Polg2 Ppp1r14a Pptc7 Psat1 Psph Ptpn4 Rapgef5 Rasd1 Resp18 Retreg1 Rhobtb1 Ripk4 RT1-CE16 RT1-T24-4
Skil Slc25a15 Slc25a32 Slc2a1 Slc6a9 Smad7 Syne2 Tbx3 Tent4a Tmem47 Tuba4a Tubb2a Wnk1 Zc3h6 Zfp869 Zscan5b Zyg11b
